# CPD001 MCF7 24H-lidoflazine-10.0

Organism: Homo sapiens
Source: Enrichr library LINCS L1000 Chem Pert
Set type: genes differentially expressed after treatment with a drug or compound
Resource: https://clue.io/

Up-regulated or higher (65):
- ABCA5 (ATP binding cassette subfamily A member 5)
- ABCA6 (ATP binding cassette subfamily A member 6)
- ACKR4 (atypical chemokine receptor 4)
- ADA (adenosine deaminase)
- AKIRIN2-AS1
- ALDH1A3 (aldehyde dehydrogenase 1 family member A3)
- ARHGEF10 (Rho guanine nucleotide exchange factor 10)
- ATRAID (all-trans retinoic acid induced differentiation factor)
- ATXN2L (ataxin 2 like)
- CACNG4 (calcium voltage-gated channel auxiliary subunit gamma 4)
- CCL17 (C-C motif chemokine ligand 17)
- CEP68 (centrosomal protein 68)
- CEP85 (centrosomal protein 85)
- CLN8 (CLN8 transmembrane ER and ERGIC protein)
- CLU (clusterin)
- COMMD8 (COMM domain containing 8)
- CPD (carboxypeptidase D)
- CRHR2 (corticotropin releasing hormone receptor 2)
- CROCCP3 (CROCC pseudogene 3)
- CYP1A2 (cytochrome P450 family 1 subfamily A member 2)
- DDB1 (damage specific DNA binding protein 1)
- DKFZP434C153
- DNAI2 (dynein axonemal intermediate chain 2)
- DTNB (dystrobrevin beta)
- DYRK1B (dual specificity tyrosine phosphorylation regulated kinase 1B)
- EDEM2 (ER degradation enhancing alpha-mannosidase like protein 2)
- EHBP1 (EH domain binding protein 1)
- EIF4E (eukaryotic translation initiation factor 4E)
- ENSA (endosulfine alpha)
- EPB41L1 (erythrocyte membrane protein band 4.1 like 1)
- FBXO24 (F-box protein 24)
- FGA (fibrinogen alpha chain)
- FOXM1 (forkhead box M1)
- GAS2 (growth arrest specific 2)
- GUF1 (GTP binding elongation factor GUF1)
- HSP90B1 (heat shock protein 90 beta family member 1)
- IGKC (immunoglobulin kappa constant)
- IL16 (interleukin 16)
- INHBE (inhibin subunit beta E)
- ITSN1 (intersectin 1)
- KDR (kinase insert domain receptor)
- KNL1 (kinetochore scaffold 1)
- LIG3 (DNA ligase 3)
- LILRB3 (leukocyte immunoglobulin like receptor B3)
- MARS1 (methionyl-tRNA synthetase 1)
- MIA2 (MIA SH3 domain ER export factor 2)
- MLEC (malectin)
- MMP1 (matrix metallopeptidase 1)
- NCK2 (NCK adaptor protein 2)
- NEMP1 (nuclear envelope integral membrane protein 1)
- NOP14-AS1 (NOP14 antisense RNA 1)
- NOX4 (NADPH oxidase 4)
- NPHP4 (nephrocystin 4)
- NPR2 (natriuretic peptide receptor 2)
- NR0B1 (nuclear receptor subfamily 0 group B member 1)
- NR0B2 (nuclear receptor subfamily 0 group B member 2)
- NR3C1 (nuclear receptor subfamily 3 group C member 1)
- NRG1 (neuregulin 1)
- PPAN (peter pan homolog)
- PRPF18 (pre-mRNA processing factor 18)
- PTPRJ (protein tyrosine phosphatase receptor type J)
- RASA1 (RAS p21 protein activator 1)
- SFN (stratifin)
- SHTN1 (shootin 1)
- VIPAS39 (VPS33B interacting protein, apical-basolateral polarity regulator, spe-39 homolog)

Down-regulated or lower (109):
ACADL, ACAT2, ADCY9, ADGRB1, ADM, ADSL, AKAP13, ALDH3B1, AOC4P, ARHGAP33, ARHGAP35, ASIC2, ATP2A3, BAHD1, BLVRA, BSPRY, BTF3, BTK, CACNB1, CALCRL, CAMK2A, CAPN6, CASP10, CASP3, CCDC106,
CCDC25, CCL5, CDK16, CDK19, CEACAM1, CELP, CENPM, CEP112, CHD3, CHRNG, CLCN7, CLUL1, CREBZF, CROCC, CTNNA1, CTSD, CXCR3, CXCR4, CYB561, DAG1, DDX19A, DDX27, DLEC1, DMP1, DNAJA2,
DNAJC2, DRD1, DSCR4, EBF2, EBP, EHMT1, ELK1, ELK4, EMC9, EML3, EN1, ERAP1, FAM53B, FBRS, FGFR2, FLT1, FUBP1, GABBR2, GAPDH, GATA3, GNAS, GRK5, HADHA, HBS1L, HK1,
HNRNPH2, HOXD10, ID2, IL1R1, INPP1, KHDC4, KRT5, LAMA3, LSR, MTCL1, NFE2L2, NUP93, OXA1L, PGAP4, PGRMC1, PIN1, PRB1, PSME2, RAB27A, RALA, RETREG2, RFPL2, RXYLT1, SQOR, SUGCT,
TIMM17B, UBE2L6, UBE3C, WASHC4, WIPF2, ZNF451, ZNF586, ZNF783, ZNHIT2
